Organism: Homo sapiens
Source: Harmonizome dataset LINCS L1000 CMAP Signatures of Differentially Expressed Genes for Small Molecules
Set type: small molecule perturbation
Association: gene-small molecule associations by differential expression of gene following small molecule perturbation
Measurement: gene expression by L1000 assay

Increased expression (17):
- 1060P11.3
- ABAT (4-aminobutyrate aminotransferase)
- ATP6V1D (ATPase H+ transporting V1 subunit D)
- FBP1 (fructose-bisphosphatase 1)
- GLRX (glutaredoxin)
- GSN (gelsolin)
- ITPR1 (inositol 1,4,5-trisphosphate receptor type 1)
- KDM5D (lysine demethylase 5D)
- KRT7 (keratin 7)
- LAMP1 (lysosome associated membrane protein 1)
- LGALS3BP (galectin 3 binding protein)
- NPY (neuropeptide Y)
- PDE8B (phosphodiesterase 8B)
- RARRES1 (retinoic acid receptor responder 1)
- SPTBN1 (spectrin beta, non-erythrocytic 1)
- TCN1 (transcobalamin 1)
- TNS1 (tensin 1)

Decreased expression (13):
BPHL, DOK5, H4C11, OSBPL3, ARL4C, PLEKHM1, TUBB2A, LYPD1, G3BP1, CPE, INSIG1, DDC, TWIST1

Set: BRD-A32595718_CVF-CSC-7 BRD-A32595718_VCAP_6.0_h_10.0_um
